Organism: Homo sapiens
Source: Enrichr library RNAseq Automatic GEO Signatures Human
Set type: genes differentially expressed between conditions of a GEO RNA-seq study

Up-regulated or higher (250):
GTF3C4, RFC4, FLRT3, LIN52, CBLL1, IGIP, HOXC6, CRAMP1, TMEM140, PTPN3, ADO, TRIM4, ZFP36L1, ABT1, OTUD7B, TP53RK, CCNT1, CCNL2, ZBED5, ZNF786, CITED2, ID3, RBM48, MACIR, LUZP1,
DBF4, CNOT4, WDR89, RIOK2, AP5B1, SYBU, FOXA1, ZNF254, RSPRY1, ETS2, PHF23, ZFAND5, GTF2IRD2B, TRIM27, ELF1, FBXO30, KIAA0232, BTG1, E2F3, RNF146, ABL2, MYNN, LDLR, SP4, MS4A6A,
FZD8, EPC2, ANKRD50, NPAT, PTCH1, BAG5, ZNF503, CDC25A, IRS2, SLC20A1, NKX3-1, ZSWIM6, HES1, RRP8, KLHL9, HOMEZ, CDK9, ZNF526, URB2, SLC9A4, CHD7, RNF43, TTC4, ZNRF3, ELF3,
ADRA2A, ZC3H10, SMAD6, PPP1R10, ARL4A, ETAA1, OSGIN2, LAMA4, CIRSR, VCPIP1, IER5, RP11-1264N5.1, MIEF1, AC141586.5, TRIM35, CSRNP2, PRMT2IP, WEE1, NRIP1, ZNF529, ZKSCAN5, MIDN, PPTC7, IFRD1, PHF13,
DRAM1, SETD1A, PCF11, SERTAD2, DYRK1A, TIMM29, RNF111, PPM1D, BLOC1S4, ZNF713, CDC37L1, NANP, ZNF620, POLE, CCNL1, ABRAXAS2, ELF2, C1orf116, DCLRE1C, ARID4A, RHOU, ING3, SOX9, ZNF24, PPAN,
SPATA2, YOD1, SLC36A2, IRF2BP2, BICRAL, FBXO5, RBM12B, PPP1R3D, IRX5, MAFG, SLC38A2, MTF2, FAM222B, AUNIP, ZFX, NRF1, BCL11A, AMD1, ZNF48, PPRC1, WDR5B, IER5L, KLC2, RBM7, STARD13,
ZNF397, TBX3, BRF2, CCDC174, ANKRD49, CHD1, CWC25, IRX3, ASB7, RDH14, CRKL, UTP23, ALKBH4, ZNF830, C2orf69, PUS3, SETD1B, KDM6B, TMEM138, RSBN1, UTP25, EPC1, EFNB2, KLF5, CEP95,
HAUS3, AMER3, ING1, TMEM184A, NFKBIA, INSIG1, ZNF267, COQ10B, TFAP2A, CRLF3, ACAD10, RPUSD2, BMP2, MSL2, KBTBD2, RRAGC, TMEM11, HERPUD1, PELO, MTF1, KLHL26, ZNF562, CBX4, GRAMD2B, GRHL2,
HEXIM1, ST3GAL1, GPR37, TMEM150A, CASZ1, EDRF1, ZNF689, ARID5B, MLLT10, GATA2, ARF6, TYW2, CDCA4, SOCS5, MCL1, NUMBL, HJURP, KLF3, TIPARP, FANCF, TRAPPC2B, NSMCE3, ING2, USP53, CCNT2,
MAP3K1, ID2, KIN, NFX1, C10orf88, LRATD2, CDK17, NCK1, NUP153, ZNF320, PRDM4, RYBP, TIGD5, TRIM32, KIAA1586, CLK1, IQCN, DDX20, FEM1B, ZNF507, PAPOLG, FAXC, EIF5, KAT7, SIX4

Down-regulated or lower (250):
ABCG1, AC007192.4, AC027612.6, AC073055.2, ADIRF, AIF1L, AIMP1, AK1, AL928654.7, ALDH5A1, ANAPC11, AP2B1, ARF3, ARPC2, ATIC, ATOX1, ATP5F1A, ATP5F1C, ATP5F1E, ATP5MF, BLOC1S1, BSG, CALR, CALY, CANX,
CAPNS1, CAPZB, CCDC167, CCDC47, CCT8, CD3G, CDK16, CEP126, CEP15, CFAP36, CKMT1B, CLPB, CLU, CMTM6, CNDP2, CNPY2, COA5, COL1A1, COMMD9, COPG2, COX16, CRELD2, CTD-2192J16.17, CTF1, CTSA,
CTSH, CTSV, CYFIP2, DARS1, DCTN1, DCXR, DDTL, DDX39A, DGAT1, DGCR6, DNALI1, DNPEP, DPM3, ECH1, EID1, EIF3CL, EIF3G, ELOB, ELP5, EME1, EML6, ENO1, ENO3, EPB41L2, EPN1,
EPRS1, ETS1, ETV3, EYA1, FAH, FAM27E3, FIBP, FIS1, FKBP4, FLOT1, FTSJ1, FXYD3, GALM, GAPDH, GDF6, GLO1, GLTP, GNAI2, GNG12, GP1BB, GPR161, GSS, GTPBP6, HDAC1, HDLBP,
HINT3, HLA-DQB1, HMGN3, HSP90AA2P, HYOU1, INPP5E, ISCU, JPT1, KRT26, LDHA, LETMD1, LL22NC03-80A10.6, LRP10, LRPAP1, LRTOMT, LSM4, LZIC, MEA1, MECR, MIEN1, MRPL21, MTCO1P12, MTCO1P2, MTCO1P22, MTCO1P40,
MTCO1P53, MTCO2P22, MTHFD1, MTND2P28, MTND4P12, MTND4P35, MTND5P11, MTND6P4, MTPN, MTRNR2L12, MTRNR2L4, MTRNR2L6, MTRNR2L8, NDUFA2, NDUFA3, NDUFAF3, NENF, NOLC1, NRXN3, NT5DC2, NUCB1, NUDC, OS9, PALM, PDAP1,
PDGFA, PEAK1, PHB1, PHC3, PHKG1, PLD1, PLEKHM1, PNPLA1, PNPLA4, POLR2L, POLR3GL, PPP1R7, PRDX4, PRELID1, PRRG3, PRXL2A, PSENEN, PSME1, PSPN, PTGIR, PTMAP1, PTRH1, RAB5C, RAB5IF, RABL2B,
RANBP1, RMND5B, RND2, RNF181, RP11-113I24.1, RP11-216M21.1, RP11-345J4.5, RP11-444E17.6, RP11-461G12.2, RP11-846F4.6, RP13-198D9.4, RPL12, RPL12P13, RPL23AP21, RPL23AP57, RPL28, RPL6, RPL6P2, RPS11, RPS13, RPS26, RPS27, RPS6, RPS9, RPSA,
RTN3, S100A11, SEC14L4, SERF2, SET, SF3B2, SLC25A23, SLC30A9, SLITRK1, SMDT1, SMIM24, SNRNP200, SNU13, SNX8, SOCS2, SORBS3, SRA1, ST13P15, STAC2, STMP1, SULT1C4, SYCE1L, SYT11, TAF10, TCTN2,
THTPA, TLN1, TMED4, TMEM116, TNIP3, TOB2, TOMM5, TPRG1L, TUSC2, TXN2, UBA52, UBE2F, UBE2V1, UBXN11, UNKL, UQCR10, UQCR11, USP11, VHL, VTI1B, WASF2, WDR1, ZDHHC8BP, ZNF286B, ZWILCH

Set: Modulating Receptor-Driven Cdk9 Slam-Seq GSE156884 1
Study: GSE156884
